CPC014 A375 6H-BRD-K56343971-10.0
Homo sapiens, Enrichr library LINCS L1000 Chem Pert

Set type: genes differentially expressed after treatment with a drug or compound
Resource: https://clue.io/

Up-regulated or higher (95):
ACKR4, ACO2, ADD3, ADH5, AGRN, AMOT, AP3B1, APOBEC3G, ARFGAP1, ARHGAP12, ASRGL1, ATP6V0E1, B3GALT2, BABAM2, BEX4, BTF3P11, C1QL1, C2CD5, C5, CAPN3, CAPRIN1, CBLL1, CCL25, CCND2, CD4,
CDC14A, CDH3, CDH4, CDHR1, CDK10, CELA3B, CLTB, CNOT8, COMT, COPS8, COQ8A, CPA4, CPED1, CRYZ, CYP1A2, CYP2W1, DCAF11, DRD2, DUSP1, DYNC2LI1, ECEL1, EDA, EI24, EMX1, EPOR,
EPS15, ERG28, ERLIN1, EXT2, FBXL12, FBXO9, GABBR2, GFPT1, GNAO1, GREM2, GRID2, GRK6, H1-10, HFE, HTR3A, IER3IP1, IGF1R, INE1, JUN, KLHL20, LHFPL6, MAIP1, MAP2K2, MEIS3P1, MIR9-1HG,
MPC2, NAV2, NBR1, NCR3, NOX4, NPM1, NPM3, NSUN5P1, PKP3, PPIG, PRX, PSMA7, RPA3, S100A13, SHB, THAP11, TJAP1, TNFRSF25, TRIM13, VWA7

Down-regulated or lower (131):
ABCA5, ABCA6, ABHD2, ACSBG1, ADAM22, ADAM23, ADAMTS7, ADRA1A, AKR1B1, AKT1, ALG12, ALX3, AMACR, ANO1, ANO2, AOX1, AP1M2, APBB2, APMAP, APOE, APPBP2, AQP1, ARHGAP19, ARHGAP22, ARHGAP25,
ARID4A, ASMTL, ATP2C1, ATRX, ATXN10, ATXN2L, AUP1, BAHCC1, BBIP1, BCAT1, BCLAF1, BHLHE40, BSPRY, BZW1, C2, CA4, CACNB1, CALU, CARMIL1, CCDC15, CCL5, CCR9, CD320, CDC14B, CDC40,
CDK5R1, CDKN2D, CEP135, CHMP1B, CHMP6, CNPY2, COL18A1, DAG1, DCUN1D4, DDX3X, DHRS9, DICER1, DNAI2, DNAJB4, DOC2B, DOCK5, DSG2, EED, EFHD1, EHD1, EHMT1, EIF4E2, ELAVL4, EML3, ENPP1,
EPHA2, EPHA3, FAM149A, FAM149B1, FAM153A, FCGR2C, FOXC2, GABRR2, GAPDH, GTF3C2, GUF1, H2BC8, H3C8, HCN2, HDAC6, HES1, HFE, HLA-DMA, HLA-DRA, HSPH1, IGFBP6, IGHM, IL16, IL4R, INF2,
JPT2, KCNJ3, KLHL21, LAMA3, LARP1, LDAH, LETM1, LINC01565, LPGAT1, MAU2, MBOAT7, MBTPS1, MELK, MTCL1, MTERF3, NABP2, NREP, NUDT21, PHGDH, PRPF18, PTPN1, PYGL, RGS10, RUVBL1, SH3BP5,
SPICE1, TMEM230, TSPAN3, VAMP3, XRCC4, ZNF586
